Human Breast T47D T47D-Tr GSE125738 1
Mus musculus, Enrichr library RNAseq Automatic GEO Signatures Mouse

Study: GSE125738
Set type: genes differentially expressed between conditions of a GEO RNA-seq study

Up-regulated or higher (250):
Abcf2 Acly Actl6a Actn4 Adcy9 Akap1 Amd1 Anapc5 Ano2 Anp32a Atad3a Atf5 Atp5f1b Aurkb Axl Baz1a BC021614 Brix1 Bub3 Capzb Cbfb Ccna2 Cct2 Cct3 Cct3-ps1
Cct5 Cdc25a Cdkn2c Chordc1 Cks2 Clptm1l Ctcf Ctps1 Cul4a Cyp51 D6Ertd527e Ddx23 Depdc1a Dhx30 Dhx9 Dnaja1 Dnaja4 Dnajb1 Dnajc11 Dync1li1 Dynll1 Ebna1bp2 Eftud2 Eif4e Eif4g1
Eif4g2 Eif5a Epcam Esd Ezh2 Ezr Farsa Fbl-ps2 Fbrsl1 Fkbp4 Fras1 Ftl1 Fus Gclm Glrx3 Glul Gm10145 Gm11875 Gm12503 Gm13182 Gm13437 Gm14150 Gm15470 Gm15604 Gm15937
Gm21399 Gm37348 Gm3851 Gm4707 Gm4874 Gm5311 Gm5511 Gm5576 Gm6781 Gm7278 Gm7816 Gm8141 Gm8326 Gm8337 Gm8566 Gm9436 Gnpnat1 Golim4 Gstp-ps H2-T25 H2az1 H3f3b Heatr5a Hmgb1 Hmgb1-ps6
Hmgb2 Hmgb3 Hmgcr Hmgcs1 Hmgn2 Hnrnpa1 Hnrnpa3 Hnrnpab Hnrnpc Hnrnpd Hnrnph1 Hnrnpl Hnrnpu Hoxc8 Hsp90aa1 Hsp90ab1 Hspa1b Hspa1l Hspa2 Hspa4l Hspa8 Hspd1 Hsph1 Id2 Igf2bp2
Ilf2 Iqgap2 Jag2 Kat2a Kcnab2 Khsrp Kif23 Kpna1 Kpna3 Kpnb1 Krt81 Larp1 Lgi2 Lrrc59 Lypd6b Maz Mbnl3 Mcm2 Med24 Mef2c Mepce Mest Mrpl20 Mrto4-ps2 Mtmr1
Mtor Nae1 Ndst1 Nfix Noc2l Nop14 Nop16 Nop56 Npm3-ps1 Sf1 Nsdhl Nsf Nsun2 Nucleolin Nup153 Nup93 Id3 Pabpc4 Parp1 Pdcd5-ps Peg10 Pes1 Plk1 Pmpca Polr2a
Ppif Ppp5c Pprc1 Prelid1 Prmt1 Prmt5 Psmd11 Psmd3 Psme3 Pspc1 Puf60 Rab35 Ran Rapgef5 Rbm14 Rbmx Rfx7 Rhobtb3 RP23-41B18.5 Rpl14-ps1 Rpl18 Rps15 Rrp12 Rrp9 Sacs
Set Skp2 Smarca4 Smarcb1 Smarcd1 Snca Snrpd3 Acat2 Son Sqle Srm Srrm2 Srrt Srsf1 Srsf2 Srsf5 Ssu72 Stip1 Supt16 Szrd1 Tardbp Tcof1 Tcp1 Tcp1-ps1 Tfdp1
Timm17a Timm50 Tle4 Tomm40 Tpm1 Trim28 Trip13 Tubb3 Tubb5 Twist2 Txnrd1 U2af2 Ubap2l Ubb-ps Ube2j2 Ube2s Usp7 Vcp-rs Wdr6 Wdr77 Xpo6 Ywhah Zfp207 Zic5 Zmynd11

Down-regulated or lower (250):
Ablim3, Acsl5, Ampd3, Anpep, Anxa10, Anxa8, Arhgap21, Arhgap32, Arrdc3, Asap2, Atf4, Atosb, Atp2b1, Baz2b, Bcar3, Bcl6, Bhlhe40, Bmerb1, Bmp1, Bnip3l, Btg1, C3, Ca12, Cab39, Camta2,
Capg, Card10, Cars1, Ccdc88a, Ccnyl1, Cd44, Cdkn1a, Cebpb, Cep57, Chd2, Chst11, Clmp, Col4a6, Col5a1, Col6a1, Col7a1, Copa, Creb3l1, Ctsa, Ctsz, Dapk1, Ddit4, Dlg4, Dnm1, Dock11,
Dock4, Dpysl2, Dsp, Dst, Dusp4, Dusp6, Efnb1, Efnb2, Ehbp1l1, Eif3l, Epas1, Epn2, Ergic3, Etv4, Etv5, Fam107b, Fam241b, Fbln1, Fbn1, Fbxo11, Fbxo2, Fhl1, Fhod3, Flnb, Fn1,
Fnbp1l, Fndc3b, Folr2, Fut8, Gfpt2, Gga1, GM10172, Gm11400, Gm12291, Gm12643, Gm18980, Gm5537, Gnas, Gramd1b, Gsn, H1f0, Herc3, Herc4, Hif1a, Hk1, Hoxa3, Hsd17b4, Huwe1, Igfbp2, Igsf3,
Ilk, Ints6, Irf2bpl, Itga2, Itga3, Itga5, Itga6, Itgb1, Itgb4, Itgb5, Itpr3, Itprid2, Jmjd1c, Junb, Kdm5b, Kdm6b, Kif3c, Klf12, Klf4, Klf5, Ksr1, Kynu, L1cam, Lgals1, Lman1,
Lmo7, Lrp1, Ltbp1, Ltbp3, Madd, Marcks, Mbnl2, Mex3c, Mknk2, Mllt11, Mrc2, mt-Nd6, Psap, Mvp, Myh15, Myo1e, Myo1g, Nampt, Ncoa7, Nog, Npas2, Nptx1, Nr1h3, Nr2f1, Nrep,
Nrp1, Nsd3, Nxph4, Ogt, Osbp2, Osbpl6, Osgin2, P4ha1, Pacs1, Pbx1, Pcdh1, Pcdh7, Pcx, Phf21a, Phlda1, Phldb2, Picalm, Plek2, Plekha6, Plod2, Plxna2, Plxnd1, Pmepa1, Pparg, Ppfibp2,
Ppl, Ppp4r3b, Prdx5, Ptk2b, Ptp4a1, Ptprm, Ptpru, Rab31, Rab6b, Ralgps2, Rhof, Rnf41, Rtn4rl2, S100a10, Sack1a, Sat1, Sema3b, Serinc2, Serpinb5, Serpinb6a, Serpine2, Sgms1, Sh3pxd2b, Shc1, Skap2,
Slc12a8, Slc20a1, Slitrk6, Smarca2, Smoc1, Smox, Socs6, Spock1, Sstr1, Stambpl1, Stc2, Stim1, Sulf2, Svil, Syt12, Tef, Tgfbi, Tgif1, Tmem131, Tmem63b, Tmtc1, Tnfaip8, Tnfrsf21, Tnik, Tns2,
Tns4, Tpbg, Trib2, Trim2, Triobp, Trp53inp2, Tsc22d1, Tspan14, Tspan15, Ttyh3, Ubap1, Unc13a, Vapa, Vegfa, Vim, Vldlr, Wac, Wwtr1, Xbp1, Yes1, Ypel5, Zbtb4, Zfp36l1, Zfp385a, Zfp503
